# CPC014 HA1E 6H-BRD-K50387473-10.0

Organism: Homo sapiens
Source: Enrichr library LINCS L1000 Chem Pert
Set type: genes differentially expressed after treatment with a drug or compound
Resource: https://clue.io/

Up-regulated or higher (64):
- CMPK1 (cytidine/uridine monophosphate kinase 1)
- FRS2 (fibroblast growth factor receptor substrate 2)
- ESR1 (estrogen receptor 1)
- ZNHIT2 (zinc finger HIT-type containing 2)
- ELP4 (elongator acetyltransferase complex subunit 4)
- ZNF91 (zinc finger protein 91)
- CA4 (carbonic anhydrase 4)
- ARHGAP33 (Rho GTPase activating protein 33)
- RASA1 (RAS p21 protein activator 1)
- TMEM97 (transmembrane protein 97)
- LDOC1 (LDOC1 regulator of NFKB signaling)
- EIF2D (eukaryotic translation initiation factor 2D)
- GABBR2 (gamma-aminobutyric acid type B receptor subunit 2)
- ZNF83 (zinc finger protein 83)
- C1QA (complement C1q A chain)
- IFT122 (intraflagellar transport 122)
- ANKRA2 (ankyrin repeat family A member 2)
- CFH (complement factor H)
- TMEM94 (transmembrane protein 94)
- SYNRG (synergin gamma)
- CCKBR (cholecystokinin B receptor)
- NUBP2 (NUBP iron-sulfur cluster assembly factor 2, cytosolic)
- PRCP (prolylcarboxypeptidase)
- GPR107 (G protein-coupled receptor 107)
- IFT81 (intraflagellar transport 81)
- AOX1 (aldehyde oxidase 1)
- PLXND1 (plexin D1)
- EN1 (engrailed homeobox 1)
- ABI2 (abl interactor 2)
- AHCYL2 (adenosylhomocysteinase like 2)
- RIMS2 (regulating synaptic membrane exocytosis 2)
- CDC14B (cell division cycle 14B)
- ZNF862 (zinc finger protein 862)
- PTGES (prostaglandin E synthase)
- CPNE3 (copine 3)
- CALD1 (caldesmon 1)
- NRXN2 (neurexin 2)
- CLASP2 (cytoplasmic linker associated protein 2)
- ZNF821 (zinc finger protein 821)
- UCP3 (uncoupling protein 3)
- CAMK2B (calcium/calmodulin dependent protein kinase II beta)
- AURKA (aurora kinase A)
- SLC38A7 (solute carrier family 38 member 7)
- WASHC3 (WASH complex subunit 3)
- ARHGAP35 (Rho GTPase activating protein 35)
- CD80 (CD80 molecule)
- PRKCQ (protein kinase C theta)
- NFIB (nuclear factor I B)
- ENPP1 (ectonucleotide pyrophosphatase/phosphodiesterase 1)
- KAZN (kazrin, periplakin interacting protein)
- VCAM1 (vascular cell adhesion molecule 1)
- CYP2R1 (cytochrome P450 family 2 subfamily R member 1)
- EDEM2 (ER degradation enhancing alpha-mannosidase like protein 2)
- AQP4 (aquaporin 4)
- ZSCAN12 (zinc finger and SCAN domain containing 12)
- COCH (cochlin)
- ZYX (zyxin)
- ZNF783 (zinc finger protein 783)
- CD55 (CD55 molecule (Cromer blood group))
- SRC (SRC proto-oncogene, non-receptor tyrosine kinase)
- ZPBP (zona pellucida binding protein)
- XK (X-linked Kx blood group antigen, Kell and VPS13A binding protein)
- FPGS (folylpolyglutamate synthase)
- SRPK3 (SRSF protein kinase 3)

Down-regulated or lower (67):
- ACSF2 (acyl-CoA synthetase family member 2)
- ADARB1 (adenosine deaminase RNA specific B1)
- ADGRB1 (adhesion G protein-coupled receptor B1)
- ADM (adrenomedullin)
- AHSG (alpha 2-HS glycoprotein)
- AIMP2 (aminoacyl tRNA synthetase complex interacting multifunctional protein 2)
- AK2 (adenylate kinase 2)
- ALDH9A1 (aldehyde dehydrogenase 9 family member A1)
- ALDOA (aldolase, fructose-bisphosphate A)
- ALMS1 (ALMS1 centrosome and basal body associated protein)
- AP3D1 (adaptor related protein complex 3 subunit delta 1)
- APOOL (apolipoprotein O like)
- ARID4B (AT-rich interaction domain 4B)
- ATP6V1D (ATPase H+ transporting V1 subunit D)
- B3GALT1 (beta-1,3-galactosyltransferase 1)
- BAHD1 (bromo adjacent homology domain containing 1)
- BIN1 (bridging integrator 1)
- BRF1 (BRF1 general transcription factor IIIB subunit)
- BUB1 (BUB1 mitotic checkpoint serine/threonine kinase)
- CACNA1I (calcium voltage-gated channel subunit alpha1 I)
- CACNB1 (calcium voltage-gated channel auxiliary subunit beta 1)
- CCDC81 (coiled-coil domain containing 81)
- CCL5 (C-C motif chemokine ligand 5)
- CCNH (cyclin H)
- CD7 (CD7 molecule)
- CDH10 (cadherin 10)
- CDH6 (cadherin 6)
- CHP2 (calcineurin like EF-hand protein 2)
- CISD1 (CDGSH iron sulfur domain 1)
- CLEC1B (C-type lectin domain family 1 member B)
- CLPP (caseinolytic mitochondrial matrix peptidase proteolytic subunit)
- CORIN (corin, serine peptidase)
- CRB1 (crumbs cell polarity complex component 1)
- DENR (density regulated re-initiation and release factor)
- DEXI (Dexi homolog)
- DMTF1 (cyclin D binding myb like transcription factor 1)
- DMWD (DM1 locus, WD repeat containing)
- DOCK6 (dedicator of cytokinesis 6)
- DPY19L2P2 (DPY19L2 pseudogene 2)
- EGOT (eosinophil granule ontogeny transcript)
- EHMT1 (euchromatic histone lysine methyltransferase 1)
- EIF4A1 (eukaryotic translation initiation factor 4A1)
- EPRS1 (glutamyl-prolyl-tRNA synthetase 1)
- EYA2 (EYA transcriptional coactivator and phosphatase 2)
- FAM50A (family with sequence similarity 50 member A)
- FEV (FEV transcription factor, ETS family member)
- FKBP1A (FKBP prolyl isomerase 1A)
- FTSJ1 (FtsJ RNA 2'-O-methyltransferase 1)
- GABRR2 (gamma-aminobutyric acid type A receptor subunit rho2)
- GAPDH (glyceraldehyde-3-phosphate dehydrogenase)
- GATA3 (GATA binding protein 3)
- GGA1 (golgi associated, gamma adaptin ear containing, ARF binding protein 1)
- HFE (homeostatic iron regulator)
- IKBKB (inhibitor of nuclear factor kappa B kinase subunit beta)
- IL13RA1 (interleukin 13 receptor subunit alpha 1)
- KYAT3 (kynurenine aminotransferase 3)
- LMO4 (LIM domain only 4)
- MAPKAPK2 (MAPK activated protein kinase 2)
- NALF2 (NALCN channel auxiliary factor 2)
- PCM1 (pericentriolar material 1)
- PPP2R3C (protein phosphatase 2 regulatory subunit B''gamma)
- RECK (reversion inducing cysteine rich protein with kazal motifs)
- RFX5 (regulatory factor X5)
- RPA3 (replication protein A3)
- TOP2A (DNA topoisomerase II alpha)
- TSKU (tsukushi, small leucine rich proteoglycan)
- UBE3C (ubiquitin protein ligase E3C)
